Organism: Homo sapiens
Source: Harmonizome dataset Carcinogenome Chemical Perturbation Carcinogenicity Signatures
Set type: small molecule perturbation
Association: gene-small molecule perturbation associations by differential expression of gene following small molecule perturbation
Measurement: gene expression by L1000 assay

Increased expression (342):
HMOX1, TXNRD1, SQSTM1, ALAS1, CTSL, UGDH, ABHD4, GLRX, GCLM, HBA1, STIMATE, CASP2, RBBP5, ABHD6, HBB, OXSR1, MDM4, WIF1, MSX2, PPP3R1, TICAM1, NAMPT, NUDT9, RAP1GAP, CNPY3,
CCNA1, CYP4F11, GHR, OSGIN1, EPHX1, CADM1, GSR, IL20RA, DNAJC2, NUCB2, DDX27, MAFG, CCND3, UNKL, ANO10, GLTP, ABCC2, TNFRSF1A, SLC7A11, ADM, NQO1, DDX10, EBLN2, GPC1, LYN,
STAP2, TAPT1, GNL3, FCHO1, ADRM1, HTD2, P2RX5, ZBTB35, TSLIG3A, RELB, ALDH3B2, PRR13, SBNO1, FTH1, ARHGEF26, GMEB2, KEAP1, THRAP3, CDK5RAP2, GDAP1, ACTR8, GATAD2A, FOXL2, NFATC3, SPARCL1,
DHRS2, DIO3, ZNF212, NGLY1, SERPINE1, KDM7A, CHI3L2, LPA, CCNJL, TEX10, CYP4F3, CES1, SLC61A1, ZNF550, CEMIP2, GABARAPL1, RAB11FIP2, RBM28, GAN, KYNU, RNASE7, GCLC, MMP26, PRKCQ, ABCC1,
TDO2, YTHDF1, SUSD5, TIMP2, SLC25A38, PTPRS, NUP50, COA7, CMAS, ARMCX5-GPRASP2, RAG2, BTG1, APEX2, TRIM16, NCOA3, ZNF562, C1S, CEPT1, PHKG2, EPM2AIP1, TXNL4B, EMC3, AKR1C4, PUS3, APCS,
LSM14B, CD163, NABP1, CDPF1, FKBP14, EDN3, ZNF254, S100A12, CHI3L1, PCDHA10, PGR, MFAP3L, ARL4D, LRRC2, ZMPSTE24, CELF1, SALL1, POU2F1, CD19, PTX3, MYRIP, CYP2C18, TALDO1, HAO1, NRCAM,
MT-ND5, SLC4A1AP, HPSE, PLIN2, F2RL2, RFWD3, CFHR5, ESF1, DGKE, APOL2, GRIA1, ACAA1, CARD8, TGFBR3, TAF1A, SCCPDH, GALR2, LOC102724594, ADAM2, SSR3, ACSS3, SCGB2A1, TTPA, RPIA, GYS2,
PDPN, TMEM208, VENTX, YOD1, SNCA, RHOG, ADGRD2, FAM110B, TERF1, SP140L, CDC25A, SLC7A2, ALOX12B, C1R, PSMD4, MMP9, UBE2O, ZNHIT6, TEX12, GCC1, DHX30, OR1D4, RIPPLY3, SLC38A4, SLC20A2,
ANKRD1, GPX2, MYD88, PHF20L1, ZNG1A, GRAMD1C, PLEKHA5, UGT2B4, ZNF493, SOX17, EIF2S3, ZNF14, TMEM41B, CNOT2, TAF13, EDC4, CLDN8, C8G, CRISP3, BYSL, AQP9, HCAR3, UTP14A, DGKG, KIAA0319,
PPIF, DOT1L, FSCN2, TBCE, LOC100996750, CDSN, DYNC1LI1, PMP22, AICDA, DLX5, MKNK2, SCGB1D2, AEN, WRNIP1, ZFP69B, ANKRD37, CXCL2, TMEM184C, ABCG2, NFAT5, AGTR2, SHFL, STYK1, CHRNB3, RGS16,
MTF2, NME6, SCAF4, NOL3, ZNF549, SHC2, SERPINA1, CHRNA9, SERHL2, LRRC41, PEX26, LBP, GOLGA6B, CBR3, PCDHGA9, ELL, PLEKHH3, CAB39L, KRT36, CCDC71, PON1, PVRIG, RBM34, EMX2, ZFP36,
ZNF227, RNF114, FGF5, SDF2L1, CNPY4, UPK1A, ITIH1, C4BPA, ZNF222, ALDH3A1, FAM174B, RBM22, NFKBIE, KPNA5, PLGLB2, SCIN, STAT2, WASF3, MAFB, TP53BP2, CERS4, LHX2, CDO1, GPATCH2L, KCNK7,
PKDREJ, CA5A, GABPB1, TDP2, SOBP, PYHIN1, FMOD, BMP7, AADAC, UBIAD1, GUCY2F, IFNW1, PDLIM1, SCGB2A2, VNN2, ZNF202, RFTN1, ZNF225, SLC35D1, IFI6, ARHGEF5, ALOXE3, PURG, SEPHS2, SP140,
CEBPZ, BMP4, CPB2, MKRN1, CXCL8, SH2D4A, ATP6V0B, OTUD7B, CABYR, SCFD1, LY6G6C, NSF, OR2W1, RPA4, OSER1, SLC39A7, ADH1A

Decreased expression (119):
DCK, HOXA5, TCTA, INTS3, ST6GALNAC2, CD58, ACOT9, PCNA, UBE2C, DNAJC15, NLRP4, ADI1, PSRC1, DDB2, NIPSNAP2, TSC22D3, EVL, PSME1, SLC25A24, TARBP1, NT5DC2, PPP1R26, AKR7A2, BAG3, UQCR10,
CCNB2, PGM1, NIPSNAP1, NTM, COG7, INPP1, SLC37A4, CHMP4B, TCEA2, HADH, HOXA4, CCDC92, SERPINB6, STMN1, UBA2, VAT1, CAVIN3, NRIP1, HMGN4, EPHB2, BACE2, P4HA2, INPP5F, GALE, PER1,
NCAPD2, USF2, MRPS16, KIFBP, STN1, CAPNS1, PRCP, DNAJB1, BASP1, DPM3, NFIL3, ANKRD10, SEC23A, OAT, PACS2, MRPL33, TAFAZZIN, SPATA20, RAP1A, SH3D19, LGALS3BP, EFNB2, RRAGA, ACOT7, CUEDC2,
PLP2, CETN2, TIMM9, ACY1, FLNA, MNAT1, H1-10, AP2M1, RBL2, GNB1, C1QBP, RAI1, LDLRAP1, RPA3, CLIC4, RTL8C, CIRBP, TSPO, FXYD5, KIF1B, PAQR4, QSOX1, NACC2, PLCB3, B4GAT1,
CYFIP1, EIF4EBP1, BHLHE40, SNX24, DNASE1L1, IGFBP6, AKT1, FSCN1, LAMTOR2, CCNL2, AGPAT1, CIB1, NPTN, POLR2I, CDK4, P3H4, PCBP4, LILRB1, GMPR2

Set: CRCGN017_MCF10A.TP53.M_24H:O08
cytembena 33.44 um perturbation at 24 h in MCF10A.TP53.M (Carcinogenome)
